# BRD-U00779237_-666_HEPG2_6.0_h_10.0_um

Organism: Homo sapiens
Source: Harmonizome dataset LINCS L1000 CMAP Signatures of Differentially Expressed Genes for Small Molecules
Set type: small molecule perturbation
Association: gene-small molecule associations by differential expression of gene following small molecule perturbation
Measurement: gene expression by L1000 assay

Increased expression (66):
1060P11.3, ADD3, ADGRF5, ADIRF, AEBP1, ALDH5A1, APOLD1, AQP1, CAV1, CAV2, CD24, CFB, CFH, CTSV, DHCR24, EID1, EMP1, ENO1, ENPP2, ERBB4, FAM107A, FHL1, FLT1, FOLR1, GADD45B,
GALNT12, GJA1, GM2A, GPC4, GPM6A, H2BC5, HGF, IGFBP5, KCNJ2, KCNK3, KDR, MAGEA3, MAGEA6, MSR1, NAT8, NEBL, OGT, OSBPL1A, P3H2, PCLO, PLVAP, PPFIBP1, RABGAP1L, RAPGEF5, RUBCNL,
SCARB2, SCD, SCNN1A, SERINC5, SERPINA1, SERPINE2, SNX10, SPINT2, STC1, TCF4, TEK, THY1, TIMP3, TXNIP, VIM, VTCN1

Decreased expression (125):
- ADNP (activity dependent neuroprotector homeobox)
- ADO (2-aminoethanethiol dioxygenase)
- AKR1B10 (aldo-keto reductase family 1 member B10)
- AKR1C1 (aldo-keto reductase family 1 member C1)
- ASF1A (anti-silencing function 1A histone chaperone)
- ATMIN (ATM interactor)
- AURKA (aurora kinase A)
- BAMBI (BMP and activin membrane bound inhibitor)
- BASP1 (brain abundant membrane attached signal protein 1)
- BLCAP (BLCAP apoptosis inducing factor)
- BRPF1 (bromodomain and PHD finger containing 1)
- BTG1 (BTG anti-proliferation factor 1)
- CANT1 (calcium activated nucleotidase 1)
- CDC25A (cell division cycle 25A)
- CDC42EP4 (CDC42 effector protein 4)
- CDCA4 (cell division cycle associated 4)
- CDKN1A (cyclin dependent kinase inhibitor 1A)
- CDKN1B (cyclin dependent kinase inhibitor 1B)
- CDKN2AIP (CDKN2A interacting protein)
- CDR2 (cerebellar degeneration related protein 2)
- CEBPA (CCAAT enhancer binding protein alpha)
- CEBPZ (CCAAT enhancer binding protein zeta)
- CENPA (centromere protein A)
- CITED2 (Cbp/p300 interacting transactivator with ED-rich tail 2)
- CRK (CRK proto-oncogene, adaptor protein)
- CYP1A1 (cytochrome P450 family 1 subfamily A member 1)
- DBF4 (DBF4-CDC7 kinase regulatory subunit)
- DDX28 (DEAD-box helicase 28)
- DEGS1 (delta 4-desaturase, sphingolipid 1)
- DKK1 (dickkopf Wnt signaling pathway inhibitor 1)
- DNAJB1 (DnaJ heat shock protein family (Hsp40) member B1)
- DNTTIP2 (deoxynucleotidyltransferase terminal interacting protein 2)
- DYRK1A (dual specificity tyrosine phosphorylation regulated kinase 1A)
- DYRK2 (dual specificity tyrosine phosphorylation regulated kinase 2)
- EIF1AY (eukaryotic translation initiation factor 1A Y-linked)
- FOSL1 (FOS like 1, AP-1 transcription factor subunit)
- FOXO1 (forkhead box O1)
- FOXO3 (forkhead box O3)
- GAS1 (growth arrest specific 1)
- GEMIN4 (gem nuclear organelle associated protein 4)
- GNAS (GNAS complex locus)
- GPATCH8 (G-patch domain containing 8)
- GRWD1 (glutamate rich WD repeat containing 1)
- GSPT2 (G1 to S phase transition 2)
- H2AX (H2A.X variant histone)
- HMOX1 (heme oxygenase 1)
- HOXA5 (homeobox A5)
- HSPA14 (heat shock protein family A (Hsp70) member 14)
- HSPA1A (heat shock protein family A (Hsp70) member 1A)
- HSPA8 (heat shock protein family A (Hsp70) member 8)
- HSPH1 (heat shock protein family H (Hsp110) member 1)
- IGKV1-5 (immunoglobulin kappa variable 1-5)
- IGKV4-1 (immunoglobulin kappa variable 4-1)
- IL6R (interleukin 6 receptor)
- ISG20 (interferon stimulated exonuclease gene 20)
- ISG20L2 (interferon stimulated exonuclease gene 20 like 2)
- JMJD6 (jumonji domain containing 6, arginine demethylase and lysine hydroxylase)
- KAT6A (lysine acetyltransferase 6A)
- KDM5B (lysine demethylase 5B)
- KDM5D (lysine demethylase 5D)
- KEAP1 (kelch like ECH associated protein 1)
- KIF2A (kinesin family member 2A)
- KYNU (kynureninase)
- MAK16 (MAK16 homolog)
- MALT1 (MALT1 paracaspase)
- MAPK6 (mitogen-activated protein kinase 6)
- MARCKS (myristoylated alanine rich protein kinase C substrate)
- MCM10 (minichromosome maintenance 10 replication initiation factor)
- MED17 (mediator complex subunit 17)
- MPHOSPH10 (M-phase phosphoprotein 10)
- MSH6 (mutS homolog 6)
- MYC (MYC proto-oncogene, bHLH transcription factor)
- NETO2 (neuropilin and tolloid like 2)
- NFIL3 (nuclear factor, interleukin 3 regulated)
- NOP16 (NOP16 nucleolar protein)
- NRBF2 (nuclear receptor binding factor 2)
- NRIP1 (nuclear receptor interacting protein 1)
- NUP62 (nucleoporin 62)
- NUP98 (nucleoporin 98 and 96 precursor)
- PALB2 (partner and localizer of BRCA2)
- PDCD2 (programmed cell death 2)
- PHLPP1 (PH domain and leucine rich repeat protein phosphatase 1)
- PLAC8 (placenta associated 8)
- PLK1 (polo like kinase 1)
- POU2AF1 (POU class 2 homeobox associating factor 1)
- PPFIBP2 (PPFIB scaffold protein 2)
- PPIF (peptidylprolyl isomerase F)
- PPP2R2A (protein phosphatase 2 regulatory subunit Balpha)
- PROM1 (prominin 1)
- PRPF4 (pre-mRNA splicing tri-snRNP complex factor PRPF4)
- RABIF (RAB interacting factor)
- RBM15 (RNA binding motif protein 15)
- RHOF (ras homolog family member F, filopodia associated)
- RNMT (RNA guanine-7 methyltransferase)
- RPP38 (ribonuclease P/MRP subunit p38)
- RRAS2 (RAS related 2)
- SACS (sacsin molecular chaperone)
- SCAF8 (SR-related CTD associated factor 8)
- SFN (stratifin)
- SLC30A1 (solute carrier family 30 member 1)
- SMAD1 (SMAD family member 1)
- SMAD3 (SMAD family member 3)
- SMAD7 (SMAD family member 7)
- SOX4 (SRY-box transcription factor 4)
- SRC (SRC proto-oncogene, non-receptor tyrosine kinase)
- SUV39H1 (SUV39H1 histone lysine methyltransferase)
- TASOR2 (transcription activation suppressor family member 2)
- TBP (TATA-box binding protein)
- TBPL1 (TATA-box binding protein like 1)
- TBX3 (T-box transcription factor 3)
- TCP1 (t-complex 1)
- THAP11 (THAP domain containing 11)
- TIMM9 (translocase of inner mitochondrial membrane 9)
- TIMP4 (TIMP metallopeptidase inhibitor 4)
- TOMM70 (translocase of outer mitochondrial membrane 70)
- TRIM32 (tripartite motif containing 32)
- TSKU (tsukushi, small leucine rich proteoglycan)
- TSPYL5 (TSPY like 5)
- USP1 (ubiquitin specific peptidase 1)
- WDR82 (WD repeat domain 82)
- WEE1 (WEE1 G2 checkpoint kinase)
- WTAP (WT1 associated protein)
- XBP1 (X-box binding protein 1)
- ZCCHC2 (zinc finger CCHC-type containing 2)
- ZYX (zyxin)
